# GSE141624 3 V 6 COCAINE MOUSE

Organism: Mus musculus
Source: Enrichr library RummaGEO DrugPerturbations 2025
Set type: genes differentially expressed after treatment with a drug or compound
Resource: https://rummageo.com/

Down-regulated or lower (173):
Aatf, Abhd5, Abt1, Adam19, Alkbh2, Angptl4, Ankrd34c, Ankrd55, Aph1b, Asb15, Atf4, B3gnt3, Bak1, Bard1, Bivm, Bphl, Bud23, Cables1, Cables2, Cavin4, Ccdc28b, Ccnd1, Cd55, Cdca7, Chmp2b,
Chrm5, Ciz1, Cldn1, Cldn6, Col4a5, Col6a2, Coro1a, Cpa2, Cped1, Crh, Crhr1, Crlf1, Cxadr, Cyb561, Cyb561d1, Cyb5d1, Dctpp1, Ddost, Ddx47, Dll1, Dolk, Drd5, Dtx2, Dusp23, Dzip1,
E2f3, Ears2, Edc4, Edf1, Efnb1, Eif1ad, Eif5a2, Elmo2, Epg5, Erbb3, Extl3, Fbxw4, Fkbp14, Fkbp1a, Fosl2, Foxl2, Garin1a, Gba2, Galt, Gng3, Gpatch2l, Gpbp1l1, Gpr162, Gpx4, Grin2c,
Gtf2h4, Hat1, Hcrtr1, Hic1, Hikeshi, Hk2, Hsd17b12, Imp4, Insl3, Kif6, Lage3, Lrrc47, Lyrm7, Maea, Man2b2, Map3k15, Map4, Med28, Mgme1, Midn, Mif4gd, Mmp15, Morn4, Mrpl18, Mtfr1l,
Nat14, Nfil3, Nfkbid, Nlrc5, Nog, Nqo1, Nr4a3, Nt5c1a, Odad3, Opn3, Optn, Parp16, Pcnx3, Pemt, Pgam5, Pigq, Pla2g4b, Plpp1, Ppard, Ppm1j, Ppp1r15a, Ppp1r2, Ppwd1, Prkacb, Prrg4,
Psma6, Pxmp2, R3hcc1, Rab23, Rab32, Rhoa, Rhob, S100a10, Sdf2l1, Sdr39u1, Selenok, Siah2, Skap2, Slc25a13, Slc25a15, Slc25a36, Slc45a4, Slc66a3, Smad9, Smim10l2a, Snx8, Srxn1, Ssbp4, Stimate, Stx16,
Stx18, Thoc3, Thsd4, Tmeff1, Tmem132a, Tmem222, Tmem50a, Tprn, Trip13, Trpv4, Tti2, Tubgcp3, Ube2w, Ube2z, Wdr31, Wdr36, Wdr38, Xylt2, Zbtb3, Zfp239, Zfp672, Zfp786, Zmat5

Study: GSE141624
